Set: MT-CO2
Species: Homo sapiens
Database: Harmonizome dataset CM4AI KOLF21J CRISPRi Gene Perturbation Atlas
Description: NULL (Cell Maps for AI, NULL)
Set type: gene perturbation
Association: gene-gene perturbation associations by differential expression of gene A following perturbation of gene B
Measurement: gene expression by RNA-seq

Increased expression (212):
NKX2-2, CELA3B, HGD, TM4SF1, SOX14, PKD1L1, SIRPB1, SLC25A41, SH2D7, DUSP10, PRICKLE4, FAM167A, CARD18, ACTL10, PVRIG, TAS2R39, LOX, TMPRSS11F, CD274, NYAP2, PKDCC, GCLM, NPSR1, LILRB3, ANKK1,
TCP11, S100A7, GNRHR, NCCRP1, LBX2, BFSP2, MYO1A, MYO1G, ATP8B4, PSCA, RPL3L, FNDC7, GABRA4, SHCBP1L, HCRTR2, ANKRD34A, SPRR1B, GUCY2F, B3GALT2, PCDH8, OVCH1, LRTM3, TMEM271, CCDC9B, H1-6,
ERVW-1, C3AR1, MCHR1, LTB4R2, RHCG, APOBEC3A, BNIP5, MPIG6B, TMEM273, CATSPERH, OR9H1, SPMAP2L, LINC02798, RAMACL, GREP1, CLEC20A, CPHXL, TENT5D, IQCF3, TRIM31, CELA2A, PIWIL1, RASAL3, APOBEC4, BHLHA9,
CATSPERD, C3orf80, PTGDR2, ZNF280A, VCX3A, STARD6, OR2D2, WDR64, ASB4, TSPAN1, LY6K, SMTNL1, PARVG, ABCB11, LRRC70, FGFBP2, TFPI, RPEL1, TMEM132E, SLC6A13, CDH15, FIBIN, ZNF425, LYL1, TEKT2,
CHI3L2, PPP1R14D, SIAH3, NPFFR1, HPX, ALDH3A1, OLR1, TCEA3, ERICH3, RAB40B, EDN2, OPRK1, HHATL, MTFR1, ADAM7, EGR2, FBXL22, SLC25A34, IGIP, SERPINB8, CNR2, WNT2, CEND1, CHMP4C, GOLGA8K,
RIIAD1, GPC4, PFN4, NOBOX, SST, CFAP47, SAMD5, SERPINI2, CTXN3, EPHA5, ANKRD55, GDPD4, DMRT1, ITGAL, ALOX15B, GPBAR1, TAS2R46, RERGL, ADAM29, PADI6, SLCO1C1, ITPKA, PADI1, LYZL2, CYP2W1,
EIF3CL, SLC34A1, KCNH4, ARGFX, C4BPA, GPRC5A, IL33, IKZF3, TP53AIP1, APOD, FAM181B, BMX, OIT3, DDX53, TBPL2, ERAP2, CARD6, CCDC83, PFKFB1, HIGD1C, HTR4, PCSK9, RHBDF1, SLC12A8, DTNBP1,
ING5, EHD4, UCKL1, IDUA, CHD5, TRPC6, COIL, CENPS, ARHGEF5, LUC7L3, MGAT5B, DGKH, ACTL6A, ZBTB10, ZNF75D, PLEKHG5, ENTPD7, KRAS, SLC12A2, GIN1, PI4KB, MBD6, MTLN, PDLIM1, RPL12,
RBM47, OCLN, AARD, CHEK2, MFSD8, ERG, ZNF337, TOMM40L, SELENOK, ZC3H7B, CNTNAP3, DMKN

Decreased expression (120):
- GTF2E1 (general transcription factor IIE subunit 1)
- PTX3 (pentraxin 3)
- NACAD (NAC alpha domain containing)
- SLC26A8 (solute carrier family 26 member 8)
- PLOD1 (procollagen-lysine,2-oxoglutarate 5-dioxygenase 1)
- CHRM5 (cholinergic receptor muscarinic 5)
- TAF11 (TATA-box binding protein associated factor 11)
- L3MBTL1 (L3MBTL histone methyl-lysine binding protein 1)
- UBL4A (ubiquitin like 4A)
- PAK5 (p21 (RAC1) activated kinase 5)
- ZNF572 (zinc finger protein 572)
- PRKAR2B (protein kinase cAMP-dependent type II regulatory subunit beta)
- SLC5A2 (solute carrier family 5 member 2)
- ZNF611 (zinc finger protein 611)
- MID2 (midline 2)
- EEF2 (eukaryotic translation elongation factor 2)
- MAP3K7 (mitogen-activated protein kinase kinase kinase 7)
- SPARC (secreted protein acidic and cysteine rich)
- LRRC75B (leucine rich repeat containing 75B)
- CISD2 (CDGSH iron sulfur domain 2)
- SNAPC3 (small nuclear RNA activating complex polypeptide 3)
- FAM186B (family with sequence similarity 186 member B)
- MROH5 (maestro heat like repeat family member 5 (gene/pseudogene))
- GDNF (glial cell derived neurotrophic factor)
- MFAP4 (microfibril associated protein 4)
- SLC1A2 (solute carrier family 1 member 2)
- FBP1 (fructose-bisphosphatase 1)
- SFTPD (surfactant protein D)
- ATP13A5 (ATPase 13A5)
- FSCN3 (fascin actin-bundling protein 3)
- GPR34 (G protein-coupled receptor 34)
- RLN1 (relaxin 1)
- LRRIQ4 (leucine rich repeats and IQ motif containing 4)
- GDF6 (growth differentiation factor 6)
- SULT1A2 (sulfotransferase family 1A member 2)
- STYK1 (STY kinase 1)
- SAXO6 (stabilizer of axonemal microtubules 6)
- LTBP2 (latent transforming growth factor beta binding protein 2)
- PCDHA1 (protocadherin alpha 1)
- CNTFR (ciliary neurotrophic factor receptor)
- CDC50A (cell division cycle 50 P4-ATPase accessory subunit A)
- ENPP3 (ectonucleotide pyrophosphatase/phosphodiesterase 3)
- LOC124903233 (uncharacterized LOC124903233)
- SLC23A3 (solute carrier family 23 member 3)
- HAPLN2 (hyaluronan and proteoglycan link protein 2)
- NOD2 (nucleotide binding oligomerization domain containing 2)
- OSBPL7 (oxysterol binding protein like 7)
- DIO1 (iodothyronine deiodinase 1)
- ASGR2 (asialoglycoprotein receptor 2)
- SLC51B (SLC51 subunit beta)
- TMEFF2 (transmembrane protein with EGF like and two follistatin like domains 2)
- ADRA1D (adrenoceptor alpha 1D)
- SLC11A1 (solute carrier family 11 member 1)
- NOX3 (NADPH oxidase 3)
- TSLP (thymic stromal lymphopoietin)
- NSL1 (NSL1 component of MIS12 kinetochore complex)
- CLIC2 (CLIC family member 2)
- C3orf18 (chromosome 3 open reading frame 18)
- SHISA8 (shisa family member 8)
- ADGRD2 (adhesion G protein-coupled receptor D2)
- RABGGTA (Rab geranylgeranyltransferase subunit alpha)
- LKAAEAR1 (LKAAEAR motif containing 1)
- SNAI2 (snail family transcriptional repressor 2)
- SIDT1 (SID1 transmembrane family member 1)
- FLT4 (fms related receptor tyrosine kinase 4)
- PNLDC1 (PARN like ribonuclease domain containing exonuclease 1)
- FCN3 (ficolin 3)
- ZNF723 (zinc finger protein 723)
- CASTOR2 (cytosolic arginine sensor for mTORC1 subunit 2)
- ITGA6 (integrin subunit alpha 6)
- FBXO38 (F-box protein 38)
- SPATA6L (spermatogenesis associated 6 like)
- TMEM233 (transmembrane protein 233)
- ZNF222 (zinc finger protein 222)
- NTM (neurotrimin)
- ZDHHC1 (zDHHC palmitoyltransferase 1)
- CTDSP1 (CTD small phosphatase 1)
- STARD7 (StAR related lipid transfer domain containing 7)
- UNC80 (unc-80 subunit of NALCN channel complex)
- ZCWPW1 (zinc finger CW-type and PWWP domain containing 1)
- NUDT12 (nudix hydrolase 12)
- PSMB8 (proteasome 20S subunit beta 8)
- RIMS1 (regulating synaptic membrane exocytosis 1)
- CEP95 (centrosomal protein 95)
- CELF5 (CUGBP Elav-like family member 5)
- TRAPPC9 (trafficking protein particle complex subunit 9)
- ABRAXAS1 (abraxas 1, BRCA1 A complex subunit)
- GASK1A (golgi associated kinase 1A)
- FADS2 (fatty acid desaturase 2)
- CNTROB (centrobin, centriole duplication and spindle assembly protein)
- ZNF346 (zinc finger protein 346)
- HDAC11 (histone deacetylase 11)
- NAA60 (N-alpha-acetyltransferase 60, NatF catalytic subunit)
- AQP4 (aquaporin 4)
- SGIP1 (SH3GL interacting endocytic adaptor 1)
- SENP2 (SUMO specific peptidase 2)
- RIC8A (RIC8 guanine nucleotide exchange factor A)
- HSD17B12 (hydroxysteroid 17-beta dehydrogenase 12)
- TRIM58 (tripartite motif containing 58)
- CSTF2T (cleavage stimulation factor subunit 2 tau variant)
- KIAA0930 (KIAA0930)
- WDFY3 (WD repeat and FYVE domain containing 3)
- ASCC3 (activating signal cointegrator 1 complex subunit 3)
- LTBP3 (latent transforming growth factor beta binding protein 3)
- RETREG1 (reticulophagy regulator 1)
- PANX1 (pannexin 1)
- PRMT1 (protein arginine methyltransferase 1)
- GZF1 (GDNF inducible zinc finger protein 1)
- SSUH2 (ssu-2 homolog)
- ABCA12 (ATP binding cassette subfamily A member 12)
- SPOCD1 (SPOC domain containing 1)
- PLAAT5 (phospholipase A and acyltransferase 5)
- MACROD2 (mono-ADP ribosylhydrolase 2)
- TMEM11 (transmembrane protein 11)
- TSPAN3 (tetraspanin 3)
- DIS3L (DIS3 like exosome 3'-5' exoribonuclease)
- CREB3L4 (cAMP responsive element binding protein 3 like 4)
- OGT (O-linked N-acetylglucosamine (GlcNAc) transferase)
- IPO13 (importin 13)
- SNX8 (sorting nexin 8)
